BB-28-MC54_0.01uM
Homo sapiens, Harmonizome dataset NIBR DRUG-seq U2OS MoA Box Gene Expression Profiles

Dose=0.01uM, GPBAR1 agonist targeting GPBAR1 (Novartis)

Set type: drug perturbation
Association: gene-drug perturbation associations by differential expression of gene following drug perturbation
Measurement: gene expression by RNA-seq

Increased expression (4):
- FKBP1A (FKBP prolyl isomerase 1A)
- SERP1 (stress associated endoplasmic reticulum protein 1)
- PGP (phosphoglycolate phosphatase)
- VAPA (VAMP associated protein A)

Decreased expression (40):
- HDHD5 (haloacid dehalogenase like hydrolase domain containing 5)
- CDKN2C (cyclin dependent kinase inhibitor 2C)
- MPLKIP (M-phase specific PLK1 interacting protein)
- TEAD3 (TEA domain transcription factor 3)
- ACTR10 (actin related protein 10)
- MIEF2 (mitochondrial elongation factor 2)
- FAF1 (Fas associated factor 1)
- NEFL (neurofilament light chain)
- OLA1 (Obg like ATPase 1)
- SUMO2 (small ubiquitin like modifier 2)
- TXNDC11 (thioredoxin domain containing 11)
- WDR55 (WD repeat domain 55)
- KIF4A (kinesin family member 4A)
- EIF4G2 (eukaryotic translation initiation factor 4 gamma 2)
- DNASE2 (deoxyribonuclease 2, lysosomal)
- UBAP2 (ubiquitin associated protein 2)
- ZBTB22 (zinc finger and BTB domain containing 22)
- ARL6IP1 (ARL6 interacting reticulophagy regulator 1)
- LMAN2L (lectin, mannose binding 2 like)
- DYNC1H1 (dynein cytoplasmic 1 heavy chain 1)
- ISCA2 (iron-sulfur cluster assembly 2)
- NUP85 (nucleoporin 85)
- GBA2 (glucosylceramidase beta 2)
- PEBP1 (phosphatidylethanolamine binding protein 1)
- UGP2 (UDP-glucose pyrophosphorylase 2)
- KANK1 (KN motif and ankyrin repeat domains 1)
- ITGB3BP (integrin subunit beta 3 binding protein)
- DNAJA2 (DnaJ heat shock protein family (Hsp40) member A2)
- MYO10 (myosin X)
- VSTM1 (V-set and transmembrane domain containing 1)
- MAGEA4 (MAGE family member A4)
- TIMM23 (translocase of inner mitochondrial membrane 23)
- YME1L1 (YME1 like 1 ATPase)
- GPT2 (glutamic--pyruvic transaminase 2)
- RAP1GAP2 (RAP1 GTPase activating protein 2)
- PATL1 (PAT1 homolog 1, processing body mRNA decay factor)
- KPNA1 (karyopherin subunit alpha 1)
- RPL3 (ribosomal protein L3)
- SHKBP1 (SH3KBP1 binding protein 1)
- NME1-NME2 (NME1-NME2 readthrough)
